CPC002 VCAP 24H-kirromycin-10.0
Homo sapiens, Enrichr library LINCS L1000 Chem Pert

Set type: genes differentially expressed after treatment with a drug or compound
Resource: https://clue.io/

Up-regulated or higher (47):
- ACKR4 (atypical chemokine receptor 4)
- ALDOB (aldolase, fructose-bisphosphate B)
- ALDOC (aldolase, fructose-bisphosphate C)
- AMDHD2 (amidohydrolase domain containing 2)
- AMPH (amphiphysin)
- ARHGAP32 (Rho GTPase activating protein 32)
- ARL6IP4 (ARF like GTPase 6 interacting protein 4)
- ASB4 (ankyrin repeat and SOCS box containing 4)
- ASMT (acetylserotonin O-methyltransferase)
- ATP1A1 (ATPase Na+/K+ transporting subunit alpha 1)
- ATP2B3 (ATPase plasma membrane Ca2+ transporting 3)
- BABAM2 (BRISC and BRCA1 A complex member 2)
- BCLAF1 (BCL2 associated transcription factor 1)
- CAPN10 (calpain 10)
- CASP6 (caspase 6)
- CCDC144A (coiled-coil domain containing 144A)
- CCDC40 (coiled-coil domain 40 molecular ruler complex subunit)
- CHD8 (chromodomain helicase DNA binding protein 8)
- CNPPD1 (cyclin Pas1/PHO80 domain containing 1)
- COL4A3 (collagen type IV alpha 3 chain)
- CPNE6 (copine 6)
- CPOX (coproporphyrinogen oxidase)
- DEFB1 (defensin beta 1)
- DYRK3 (dual specificity tyrosine phosphorylation regulated kinase 3)
- EGF (epidermal growth factor)
- GCAT (glycine C-acetyltransferase)
- GLP2R (glucagon like peptide 2 receptor)
- GNAT1 (G protein subunit alpha transducin 1)
- H4C4 (H4 clustered histone 4)
- HEMK1 (HemK methyltransferase 1, mitochondrial release factors N(5)-glutamine)
- HNRNPA3 (heterogeneous nuclear ribonucleoprotein A3)
- HRH3 (histamine receptor H3)
- IFT81 (intraflagellar transport 81)
- IL13RA1 (interleukin 13 receptor subunit alpha 1)
- IL16 (interleukin 16)
- LRPAP1 (LDL receptor related protein associated protein 1)
- MAP3K7 (mitogen-activated protein kinase kinase kinase 7)
- NEUROG3 (neurogenin 3)
- NSUN7 (NOP2/Sun RNA methyltransferase family member 7)
- NTRK2 (neurotrophic receptor tyrosine kinase 2)
- NUMA1 (nuclear mitotic apparatus protein 1)
- NXT1 (nuclear transport factor 2 like export factor 1)
- PLXNC1 (plexin C1)
- PTPN13 (protein tyrosine phosphatase non-receptor type 13)
- S100A13 (S100 calcium binding protein A13)
- TGM2 (transglutaminase 2)
- ZNF132 (zinc finger protein 132)

Down-regulated or lower (60):
- ABCD3 (ATP binding cassette subfamily D member 3)
- ACAD8 (acyl-CoA dehydrogenase family member 8)
- ACOX1 (acyl-CoA oxidase 1)
- ADAR (adenosine deaminase RNA specific)
- AGL (amylo-alpha-1,6-glucosidase and 4-alpha-glucanotransferase)
- ALDH9A1 (aldehyde dehydrogenase 9 family member A1)
- ALDOA (aldolase, fructose-bisphosphate A)
- APOOL (apolipoprotein O like)
- ASAP2 (ArfGAP with SH3 domain, ankyrin repeat and PH domain 2)
- ATOSB (atos homolog B)
- ATXN1 (ataxin 1)
- B4GALNT1 (beta-1,4-N-acetyl-galactosaminyltransferase 1)
- BAHCC1 (BAH domain and coiled-coil containing 1)
- BRD3OS (BRD3 opposite strand)
- CAV1 (caveolin 1)
- CAV2 (caveolin 2)
- CDT1 (chromatin licensing and DNA replication factor 1)
- CHRNG (cholinergic receptor nicotinic gamma subunit)
- CLEC1B (C-type lectin domain family 1 member B)
- COPS7B (COP9 signalosome subunit 7B)
- COPS8 (COP9 signalosome subunit 8)
- CREBL2 (cAMP responsive element binding protein like 2)
- CRYBB1 (crystallin beta B1)
- DNMT1 (DNA methyltransferase 1)
- DNPH1 (2'-deoxynucleoside 5'-phosphate N-hydrolase 1)
- DPM3 (dolichyl-phosphate mannosyltransferase subunit 3, regulatory)
- DPY19L2P2 (DPY19L2 pseudogene 2)
- ERC2-IT1 (ERC2 intronic transcript 1)
- GAPDH (glyceraldehyde-3-phosphate dehydrogenase)
- GNG5 (G protein subunit gamma 5)
- GP9 (glycoprotein IX platelet)
- HYOU1 (hypoxia up-regulated 1)
- ICAM1 (intercellular adhesion molecule 1)
- IFFO1 (intermediate filament family orphan 1)
- IGFBP1 (insulin like growth factor binding protein 1)
- IGFBP2 (insulin like growth factor binding protein 2)
- IL13RA1 (interleukin 13 receptor subunit alpha 1)
- ITIH4 (inter-alpha-trypsin inhibitor heavy chain 4)
- KNOP1 (lysine rich nucleolar protein 1)
- LAMB4 (laminin subunit beta 4)
- LSM14A (LSM14A mRNA processing body assembly factor)
- MLX (MAX dimerization protein MLX)
- MYDGF (myeloid derived growth factor)
- NALF2 (NALCN channel auxiliary factor 2)
- NOP14-AS1 (NOP14 antisense RNA 1)
- PHC1 (polyhomeotic homolog 1)
- PLEKHJ1 (pleckstrin homology domain containing J1)
- PLP2 (proteolipid protein 2)
- PPP6R3 (protein phosphatase 6 regulatory subunit 3)
- RECK (reversion inducing cysteine rich protein with kazal motifs)
- RELB (RELB proto-oncogene, NF-kB subunit)
- RHEB (Ras homolog, mTORC1 binding)
- SHTN1 (shootin 1)
- SLC1A4 (solute carrier family 1 member 4)
- SMYD3 (SET and MYND domain containing 3)
- STK10 (serine/threonine kinase 10)
- TIPARP (TCDD inducible poly(ADP-ribose) polymerase)
- TOR1A (torsin family 1 member A)
- TRAM2 (translocation associated membrane protein 2)
- ZNF148 (zinc finger protein 148)
